Organism: Homo sapiens
Source: Harmonizome dataset CMAP Signatures of Differentially Expressed Genes for Small Molecules
Set type: small molecule perturbation
Association: gene-small molecule associations by differential expression of gene following small molecule perturbation
Measurement: gene expression by microarray

Increased expression (99):
GSPT1, COQ7, FLT1, CPN2, AP4E1, BPI, NLRP1, CUL7, ITGB5, BLZF1, ZNF34, ABLIM1, RGS5, SEC24A, TCF7L2, EPN2, STS, CYLD, AGFG2, TAGLN, MBL1P, BFSP1, TFR2, KCNG2, EZH1,
PCNX2, FARS2, PRICKLE3, NRP1, KRIT1, BLTP1, POU4F1, ABAT, GLS, CIZ1, TNFAIP1, PVR, CALD1, IGHD, MOB3B, GGA1, HROB, FUS, RHOD, ACO2, DTX2, SLC7A8, SLC17A7, FOSB, P2RY1,
H4C3, DAPK2, ROCK2, CCSER2, SPRING1, TMEM8B, GRHL2, H2BC11, H3C8, AGGF1, MANSC1, PIK3R4, IGFBP2, PHF20L1, RUFY3, GOSR2, ALK, SNN, MYOZ2, MAP3K8, SLC17A2, SGCD, TNFRSF10D, CLCN4, SIT1,
SLC46A3, STX2, TADA3, LDLRAD4, ST8SIA3, TSC2, PHLDB1, CLCN5, CFAP69, SDHD, PLPP3, MAP3K1, KCNK12, GSDME, APAF1, EPS8L1, CMKLR2, GLRX3, LLPH, PCDH9, CDH1, PRR15L, KIN, MYL11

Decreased expression (96):
- ABCA7 (ATP binding cassette subfamily A member 7)
- ACADS (acyl-CoA dehydrogenase short chain)
- AKTIP (AKT interacting protein)
- ALG12 (ALG12 alpha-1,6-mannosyltransferase)
- ARRB1 (arrestin beta 1)
- ATP13A2 (ATPase cation transporting 13A2)
- BTBD18 (BTB domain containing 18)
- C1orf56 (chromosome 1 open reading frame 56)
- CA11 (carbonic anhydrase 11 (inactive))
- CBX8 (chromobox 8)
- CCL21 (C-C motif chemokine ligand 21)
- CCT6B (chaperonin containing TCP1 subunit 6B)
- CDHR2 (cadherin related family member 2)
- CDON (cell adhesion associated, oncogene regulated)
- CHRNA10 (cholinergic receptor nicotinic alpha 10 subunit)
- CHRNB1 (cholinergic receptor nicotinic beta 1 subunit)
- CPTP (ceramide-1-phosphate transfer protein)
- DDN (dendrin)
- DNAJA4 (DnaJ heat shock protein family (Hsp40) member A4)
- EFNA3 (ephrin A3)
- ELAC1 (elaC ribonuclease Z 1)
- EMILIN2 (elastin microfibril interfacer 2)
- ERCC4 (ERCC excision repair 4, endonuclease catalytic subunit)
- ERN2 (endoplasmic reticulum to nucleus signaling 2)
- FAM222B (family with sequence similarity 222 member B)
- FBRS (fibrosin)
- FBXO40 (F-box protein 40)
- FGF6 (fibroblast growth factor 6)
- FKBP9 (FKBP prolyl isomerase 9)
- GNG3 (G protein subunit gamma 3)
- GPR132 (G protein-coupled receptor 132)
- GTF2H4 (general transcription factor IIH subunit 4)
- H2AC13 (H2A clustered histone 13)
- HCG4 (HLA complex group 4)
- HOXB9 (homeobox B9)
- HOXD11 (homeobox D11)
- HP (haptoglobin)
- IFIT1 (interferon induced protein with tetratricopeptide repeats 1)
- IGF2BP2 (insulin like growth factor 2 mRNA binding protein 2)
- IGLJ3 (immunoglobulin lambda joining 3)
- IRF2BP1 (interferon regulatory factor 2 binding protein 1)
- KANSL1L (KAT8 regulatory NSL complex subunit 1 like)
- KCNMB3 (potassium calcium-activated channel subfamily M regulatory beta subunit 3)
- LATS1 (large tumor suppressor kinase 1)
- LHPP (phospholysine phosphohistidine inorganic pyrophosphate phosphatase)
- LILRB4 (leukocyte immunoglobulin like receptor B4)
- LIME1 (Lck interacting transmembrane adaptor 1)
- MACF1 (microtubule actin crosslinking factor 1)
- MBTPS2 (membrane bound transcription factor peptidase, site 2)
- MC1R (melanocortin 1 receptor)
- MGP (matrix Gla protein)
- MICOS10P1 (MICOS10 pseudogene 1)
- MUC3A (mucin 3A, cell surface associated)
- MYO1E (myosin IE)
- NDUFAF5 (NADH:ubiquinone oxidoreductase complex assembly factor 5)
- NOTCH4 (notch receptor 4)
- NPFFR1 (neuropeptide FF receptor 1)
- OR12D2 (olfactory receptor family 12 subfamily D member 2)
- OR7E156P (olfactory receptor family 7 subfamily E member 156 pseudogene)
- OXTR (oxytocin receptor)
- P4HA2 (prolyl 4-hydroxylase subunit alpha 2)
- PADI2 (peptidyl arginine deiminase 2)
- PDGFD (platelet derived growth factor D)
- PDPR (pyruvate dehydrogenase phosphatase regulatory subunit)
- PER1 (period circadian regulator 1)
- PHOX2A (paired like homeobox 2A)
- PICK1 (protein interacting with PRKCA 1)
- PLA2G15 (phospholipase A2 group XV)
- PLCD1 (phospholipase C delta 1)
- PRDM12 (PR/SET domain 12)
- RAB3D (RAB3D, member RAS oncogene family)
- RAB3IL1 (RAB3A interacting protein like 1)
- REPS2 (RALBP1 associated Eps domain containing 2)
- RIN2 (Ras and Rab interactor 2)
- RNF122 (ring finger protein 122)
- RNF25 (ring finger protein 25)
- SH3GLB2 (SH3 domain containing GRB2 like, endophilin B2)
- SLC16A6 (solute carrier family 16 member 6)
- SLC2A6 (solute carrier family 2 member 6)
- SLC44A1 (solute carrier family 44 member 1)
- SPATA1 (spermatogenesis associated 1)
- SPEF1 (sperm flagellar and cilia associated 1)
- STAG3L4 (STAG3 cohesin complex component like 4 (pseudogene))
- TESPA1 (thymocyte expressed, positive selection associated 1)
- TRDMT1 (tRNA aspartic acid methyltransferase 1)
- TSC22D4 (TSC22 domain family member 4)
- TSNAXIP1 (translin associated factor X interacting protein 1)
- USP5 (ubiquitin specific peptidase 5)
- VEGFB (vascular endothelial growth factor B)
- VPS33A (VPS33A core subunit of CORVET and HOPS complexes)
- WDR62 (WD repeat domain 62)
- XKR8 (XK related 8)
- ZBTB22 (zinc finger and BTB domain containing 22)
- ZNF254 (zinc finger protein 254)
- ZNF32 (zinc finger protein 32)
- ZNF76 (zinc finger protein 76)

Gene list: cefmetazole-2524
